Organism: Homo sapiens
Source: Enrichr library LINCS L1000 Chem Pert
Set type: genes differentially expressed after treatment with a drug or compound
Resource: https://clue.io/

Up-regulated or higher (47):
ABR, ACSF2, AKR1C3, ALDH9A1, ALDOA, APAF1, C5, CEBPB, CENPC, CIB2, CLEC1B, CLEC2B, CRTAP, DECR2, DICER1, EML3, GDI2, HSP90B1, HSPH1, IGHM, IL16, IL17RC, IL6ST, KCNMA1, LIMK1,
LOC100508797, MEAK7, MELK, NCKAP1, OLFML2B, OR10J1, PHGDH, PKLR, PLEKHH3, PLXDC1, POLG2, RFX1, RITA1, SLC29A1, SLC30A10, SPPL2B, STIMATE, TADA3, TAFAZZIN, TANK, TBC1D31, ZNF329

Down-regulated or lower (48):
- BCL2L10 (BCL2 like 10)
- ADAR (adenosine deaminase RNA specific)
- ST3GAL6 (ST3 beta-galactoside alpha-2,3-sialyltransferase 6)
- ABHD5 (abhydrolase domain containing 5, lysophosphatidic acid acyltransferase)
- TMCO1 (transmembrane and coiled-coil domains 1)
- DLEC1 (DLEC1 cilia and flagella associated protein)
- TMEM230 (transmembrane protein 230)
- ENPP1 (ectonucleotide pyrophosphatase/phosphodiesterase 1)
- ERAP1 (endoplasmic reticulum aminopeptidase 1)
- HTR3A (5-hydroxytryptamine receptor 3A)
- ZNF862 (zinc finger protein 862)
- ARID5B (AT-rich interaction domain 5B)
- HBB (hemoglobin subunit beta)
- GFAP (glial fibrillary acidic protein)
- RARB (retinoic acid receptor beta)
- NRF1 (nuclear respiratory factor 1)
- EHMT1 (euchromatic histone lysine methyltransferase 1)
- ATXN7L1 (ataxin 7 like 1)
- PNLIPRP2 (pancreatic lipase related protein 2 (gene/pseudogene))
- CLDN7 (claudin 7)
- ATRX (ATRX chromatin remodeler)
- INTS3 (integrator complex subunit 3)
- ABCA5 (ATP binding cassette subfamily A member 5)
- AGXT (alanine--glyoxylate aminotransferase)
- ITGB3 (integrin subunit beta 3)
- ATN1 (atrophin 1)
- PMPCA (peptidase, mitochondrial processing subunit alpha)
- FUBP1 (far upstream element binding protein 1)
- XK (X-linked Kx blood group antigen, Kell and VPS13A binding protein)
- CDC14B (cell division cycle 14B)
- MTCL1 (microtubule crosslinking factor 1)
- ATP9A (ATPase phospholipid transporting 9A)
- ASAP3 (ArfGAP with SH3 domain, ankyrin repeat and PH domain 3)
- AP3S2 (adaptor related protein complex 3 subunit sigma 2)
- CTRB2 (chymotrypsinogen B2)
- AQP1 (aquaporin 1 (Colton blood group))
- ZNF83 (zinc finger protein 83)
- ABCA6 (ATP binding cassette subfamily A member 6)
- CCDC33 (coiled-coil domain containing 33)
- NR2F6 (nuclear receptor subfamily 2 group F member 6)
- ATG12 (autophagy related 12)
- APOE (apolipoprotein E)
- CACNB2 (calcium voltage-gated channel auxiliary subunit beta 2)
- APIP (APAF1 interacting protein)
- NALF2 (NALCN channel auxiliary factor 2)
- CD27 (CD27 molecule)
- ARHGAP33 (Rho GTPase activating protein 33)
- DNAJC28 (DnaJ heat shock protein family (Hsp40) member C28)

Gene set: CPC014 PC3 6H-BRD-K07061353-10.0
